Gene list: CRCGN013_HEPG2_24H:L10
Species: Homo sapiens
Database: Harmonizome dataset Carcinogenome Chemical Perturbation Carcinogenicity Signatures
Description: 4-chloro-4'-aminodiphenylether 4.9 um perturbation at 24 h in HEPG2 (Carcinogenome)
Set type: small molecule perturbation
Association: gene-small molecule perturbation associations by differential expression of gene following small molecule perturbation
Measurement: gene expression by L1000 assay

Increased expression (29):
LCN2, JADE2, MAP7, UBQLN2, CYCS, CIAO3, MSRA, ABHD4, AGL, TBC1D31, TESK1, SLC35A3, TRIB3, NSDHL, EIF4EBP1, SLC25A14, GPER1, SREBF2, ADAT1, TPSAB1, CEMIP2, IKBKE, DNAJB2, HLA-DRA, SUPV3L1,
H2BC12, ABCB6, SSBP2, CDK8

Decreased expression (25):
ST6GALNAC2, OXA1L, CCDC86, NUP85, PCCB, SCAND1, ZNF586, SLC35F2, NT5DC2, IARS2, TCERG1, HEATR1, CCNB1, TCTN1, TARBP1, TMEM109, PCNA, FGFR4, GNAS, MRPS7, YME1L1, ELAC2, SUMO4, NR2F6, ALDH7A1
